# CPC017 HT29 6H-wortmannin-10.0

Organism: Homo sapiens
Source: Enrichr library LINCS L1000 Chem Pert
Set type: genes differentially expressed after treatment with a drug or compound
Resource: https://clue.io/

Up-regulated or higher (62):
ACTB ADAM11 AGK AK2 ANXA2P2 APBB2 APEH APOA1 ARFGEF1 BIRC2 CA14 CAPN1 CAPN10 CASP10 CCDC85B CCNA2 CCT6A CD47 CDHR1 CLEC4A CLN3 CLN5 COMMD4 CPS1 CPS1-IT1
CRY2 DENR DKK3 DNAH3 DNTTIP2 DRD1 EBP EIF4B ELK1 EP300 ERLIN1 FBL FBRS FDFT1 FGF21 GTF2H3 GYS1 HCCS HK1 KIFBP LINC03124 LOXL1 MISP MRPL12 OTUB1
OXA1L OXSM PKP3 PROS1 RAC2 RAP1GAP SMC1A SPACA9 SPAG7 STX1A TP53 VWA7

Down-regulated or lower (46):
IPO7, RXYLT1, YRDC, EED, MRPL19, AP1S1, DDX31, NCK2, COPS7B, RGS10, ZBTB3, GFRA2, HAVCR1, DTNA, ARF1, TNIP1, LDLRAD4, ABHD2, SH3BP5, PRPF18, AQP1, HLA-DRA, COBLL1, MAGI1, TCERG1,
PTMA, BDH2, NR0B1, COPS8, DICER1, BCL2L1, IFNA2, AIP, CTTN, NR0B2, NR2E3, DPP6, DTNB, ITGB4, PKLR, NR4A2, FHL1, IL16, KERA, ITGA2B, ADRA1A
